Organism: Homo sapiens
Source: Enrichr library L1000 Kinase and GPCR Perturbations
Set type: genes differentially expressed after knockdown, knockout, mutation or overexpression of the named gene
Resource: https://clue.io/

Up-regulated or higher (300):
RND2, CNGB1, NGDN, HMX1, EPO, BMP3, HUWE1, P2RX2, ZNF576, NPM3, SP3P, SAA3P, GCK, AIPL1, PRX, DYM, EXOC6B, TRMU, PAXBP1, PEX26, GSK3A, GRM7, CACNA1G, TEX15, POFUT2,
PRPF40A, CARD14, KLF17P1, NYX, SLC35F2, SLC6A7, PDIA2, ENTREP2, AKIRIN2-AS1, LINC00837, PLS1, MASP1, NFATC3, CA7, PDX1, LTB4R2, FLJ20712, GML, CYP2U1, DIMT1, TBX6, CCN4, GNAT1, H2AC15, RASGRF1,
KSR1, CERNA1, SLC11A2, PFKFB2, LOC100093698, SIPA1L3, PHF20L1, ZCCHC4, PDCD2, GCNT4, INSL5, ZNF518A, SYMPK, ASIC4, CACNA1C, ACHE, CPLX2, AMOT, KIAA0087, GABARAPL3, PKDREJ, TAF9B, GKN1, SUPT20H, FFAR3,
GARNL3, CCT8L2, ARMC9, ATXN2L, ATXN3L, ZNF224, GARRE1, N4BP2L2-IT2, VPS37A, URB1, LHCGR, IPPK, SIGLEC8, ADAMTS6, MTSS2, SLC19A4P, NPY4R, NXF1, QTMAN, PMCHL1, KCNA10, TIMP1, CLSTN3, TMEM59L, TP53I11,
SPTBN5, TCF25, RPL12, CCDC57, LOC92249, C13ORF41, USP22, UNC13A, DKFZP434A062, USP2, COLEC10, SLITRK3, C5, CCL16, MOGAT2, LOC100127886, BBS9, KCNIP1, EXTL1, SDHB, SBNO1, ZNF835, WSCD2, MAPK8IP2, ZNF44,
SLC4A5, NOL10, RPS28, LOC100130354, B3GAT3, LINC02249, CELF3, DAGLA, NOL12, EXOSC1, FLJ11710, SOX15, GPR162, H2BC13, B4GALT7, LOC79999, TTC38, MAPK8IP1, ESRRA, LGALS13, PCDHGA11, CD320, GCKR, ARL4D, RPA4,
FCN2, AKAP10, SETD4, APBA1, GOLGA8G, ELL, RNPS1, MATN3, IFNW1, COX4I1, GLP2R, BTRC, SFRP5, RPL18, AGTR2, IGFALS, FAM182B, IGLV6-57, HCN4, POLR1G, MYOG, PCDHGC3, PCDH11X, TRGV5, RPL17,
HLA-DOA, ZC3HAV1, IQSEC2, PRDM5, FMO6P, DDX10, GRIN1, FABP2, NDST3, SLIT1, EIF3M, OPRL1, MED9, IL13, ZNF221, DSCR4, RUNX1, TRPV6, DNAJC4, NBR2, SCAF4, INE1, WNT11, NLGN3, BPESC1,
CRYBG2, LGI2, EFCC1, CDC14A, TTLL4, DNAH9, DLG4, NEU3, EMX1, MIA2, SCN9A, MAPKAPK5-AS1, SNX29P2, NDOR1, PTDSS2, LTK, SSB, TAPT1, IL36A, OR3A3, GSTCD, PTCD3, ZNF639, CHRNA6, SLC22A17,
MAML3, HOXA2, LOC100129648, SEMA7A, CHRNA1, KCND1, KDM5C, MEF2D, CHST10, HS3ST3B1, LOC202181, SLC66A1, H2AC4, DDX18, OPRD1, SPATA6L, OR11A1, FXN, KCNC2, KIF26B, RAB3A, ROM1, EPCIP, RFX3, SNTB2,
MAST1, IBA57, TBKBP1, GFM1, GREB1L, TSC22D4, GPR25, RPL23AP53, IST1, LRRN2, IL21, GPATCH2L, OR7E19P, RPL27, BRD7P3, HSD17B10, GRM5, ACR, RAD52, PNMA3, MPHOSPH10, PPIA, SRPK2, ADGB, FKBP14,
LOC100131532, NPVF, INTS7, CPS1-IT1, REPS1, GPR3, NOP16, CD4, SUPV3L1, SIRT4, TAS2R14, ZNF556, LIM2, LAP3, ZSWIM8, PPP6R2, TEX13A, SCN7A, CHD5, KRT37, HTR6, SPRED2, OR1E1, CPLANE2, SUPT7L

Down-regulated or lower (300):
MED18, CYP2R1, ERICH1, C22orf46P, HOXB9, DGKQ, FDPS, GPR50, RPL34, ID2B, CDKL5, COMMD4, GP5, NRDC, SLC35B1, SMAD9, KIR3DX1, DNAJB12, RTEL1, DRICH1, TFDP3, KIR3DS1, ACBD3, SMIM2, TARBP2,
CRYBA1, RXFP3, ERCC4, CEP63, ULBP1, TRPC5, GTSE1, LOC100130331, RPS15A, WDR62, SOX1, GALR1, SPAM1, MKI67, ATP5F1B, PRPF38B, KIF15, SLIT3, SIRT6, GPRC5D, ZSCAN16, NEUROD4, ACTB, KLRC4, HIRIP3,
ZKSCAN5, NPY2R, OR2B6, LBX1, PLA2G2F, EFCAB11, KIFC1, FOXE3, PBOV1, TTC4, CDCA8, HNRNPA2B1, SCNN1G, KCNAB1, TUB, CDC25C, LINC00588, CEP76, LOC57399, MORC1, CCHCR1, RPS3A, SH3BGRL3, NDC80, FAM224A,
OPRM1, TSSK1B, IFNA2, TYMS, IDS, CKS1B, ZP2, H4C13, SHH, HOXD9, OR2F1, NUDT7, ZFR2, NME1, HMG20B, HSPA1L, CAPN5, INO80D, ZNF592, MYO7B, VPS53, SYN3, CRACDL, AMBN, AOC2,
PRAMEF11, TEX13B, POLR3F, KRTAP1-3, CBX5, SOX14, SAFB, TTC22, TTK, ZSCAN12, SLC24A1, H3C6, IRS4, LOC100131825, ERC2-IT1, INSRR, PHAF1, BPY2, SLC25A30, H3-4, RPL19, ETV2, WNT6, DGKE, UTP18,
KCNH1, PRPF18, SEC14L3, ADAM3A, RPS3, SUV39H1, RPL37, KCNK13, KCNC3, TRIM46, BRAP, FAM204A, ACVR1B, DELEC1, GRM8, RPS16, TROAP, CSTF1, BPNT1, RPL6, MKS1, UBC, ZIC4, GRK4, AVPR2,
ALDOAP2, CNGB3, EFR3B, PCDHB1, HR44, CFAP68, IPO9, NTN1, DOCK9, PPARG, FANCC, RCVRN, ZNF250, OPN1SW, LILRA5, RPL7, PAX4, NRG2, FNDC11, RNF123, H2BC15, RPS4X, RPL36AL, HYDIN, HGC6.3,
YLPM1, FGF6, CD80, TSR3, EPM2A, TUBA1C, H2BC3, CDC20, DLX4, DOCK5, INCENP, EPOR, KDM4D, TRPC7, BTC, IFT54, BTG4, OR2F2, PRKN, CDC25B, ESPL1, CACTIN, TAAR3P, CTNNA3, JPT2,
MBD2, RPL21, USP4, PCDHA5, SNW1, KCNIP2, DRD3, IFNA6, GPR75, HTR7P1, RPS29, FOXD2, PTK2, PRDM16, ZNF343, EEF1D, DCAF1, ZNF471, YIPF4, LOC51145, ADAM5, GPR161, STIL, S100G, MT4,
SLCO1A2, IL12B, TRAIP, MIP, HAPLN2, GJA4, HNF1A, MKRN2, RXRB, IDI2-AS1, CASP10, LRIT1, LINC01558, RACGAP1, MAS1, SLC25A42, SEL1L, ZNF460, COX8A, OR1D2, KIF25, B3GALT1, XIST, ZNF280B, CDKAL1,
AURKA, RASSF8, LOC100131298, PACS2, DCLK2, PRAMEF10, ZNF318, RAN, NMT2, KIR2DS1, HCRTR1, ZNF324, TAF6L, POU4F3, FLOT1, PLK4, AVPR1A, CFL1, FLT3LG, TMCO1, CFAP43, AMBRA1, PDCL, TUBGCP2, RPL8,
H4C6, CCNI, DGCR5, MAP2K5, AOC4P, EEF1B2, PRDM9, YY2, KIR2DL3, CALM2, MDC1, DCAKD, KCNK15, AGRP, ASPM, GABRG3, ODF1, CATSPERG, MLXIP, HAUS5, KRT33B, ARHGEF15, RPS24, AMELY, THOC5

Gene list: MAPKAPK5 knockdown 96h PC3
